PTPN14
Homo sapiens, Harmonizome dataset CM4AI KOLF21J CRISPRi Gene Perturbation Atlas

protein tyrosine phosphatase, non-receptor type 14. The protein encoded by this gene is a member of the protein tyrosine phosphatase (PTP) family. PTPs are known to be signaling molecules that regulate a variety of cellular processes including cell growth, differentiation, mitotic cycle, and oncogenic transformation. This PTP contains an N-terminal noncatalytic domain similar to that of band 4.1 superfamily cytoskeleton-associated proteins, which suggested the membrane or cytoskeleton localization of this protein. It appears to regulate lymphatic development in mammals, and a loss of function mutation has been found in a kindred with a lymphedema-choanal atresia. [provided by RefSeq, Sep 2010] (NCBI Entrez Gene Database, 5784)

Set type: gene perturbation
Association: gene-gene perturbation associations by differential expression of gene A following perturbation of gene B
Measurement: gene expression by RNA-seq

Increased expression (216):
CELA2A, MYBPHL, CARD18, TREM2, USP26, AKR7L, PI16, SCN2A, TMEM176A, ADRB2, PON1, MYT1L, KLHL35, GLIPR1L2, PABPC3, ATP2B3, CLDN22, PRRT1, BHLHA9, TRIM67, NKX2-6, FAM153A, NUCLEOLIN, DGAT2L6, TOMM20L,
OR1L8, TPM1, UBA7, RGPD4, CIC, TTLL2, ACVRL1, F2, PLK5, BRICD5, TPSD1, GADL1, DDN, ADTRP, NME5, PAX3, CEP295NL, LILRB3, SIGLEC7, ASB17, RSPO1, SCNN1G, OXT, EXOC1L, H1-10,
DARS1, ERVW-1, GIPC3, OTOF, GBP4, TNFRSF11B, YPEL4, MCHR1, ST6GALNAC1, SMIM41, TMEM271, STRIT1, ANKRD42-DT, SPMIP3, ZNF723, GARIN6, TERB1, H2BC3, CABCOCO1, TBXT, MATCAP2, AANAT, HBG2, ZNF705D, FAM228A,
F5, ABCA9, MSGN1, LTK, SOAT2, IL16, GDF6, ZAR1L, SPATA25, PAPOLB, CAPN9, MYH8, MYH1, RD3, SPRR2F, PDF, SLC2A5, IFIT1B, RPS9, RPS2, LRRC3C, FEZF2, CTAGE9, TBC1D10C, PKDREJ,
SPATA4, IL36R, DRD2, EVPLL, PPP1R14C, CER1, S100Z, BTNL9, THTPA, HS3ST2, COL28A1, MYF6, KCNK9, MR1, PNP, NXNL1, DQX1, S100A14, P2RX6, P2RX2, P2RX3, EFCC1, SERPINB3, ZDHHC3, KCNA5,
CASQ1, C10orf105, EOMES, FOXN1, FHOD1, SOSTDC1, CDPF1, DAPL1, KLK15, KLK7, CFAP47, SAMD7, HK3, FGR, PIDD1, NRP2, GPR61, OR52N4, CMPK2, PNLDC1, TRPC5OS, MST1, OR56B1, SETD3, ARL6IP5,
GRAPL, TEX38, TMSB15A, LOXHD1, FXYD2, KRTAP13-4, CD3E, R3HDML, ZNF648, SPACA3, ABCA10, DBNDD2, BMP3, GALR3, AIPL1, TMIGD2, KLLN, ACSM1, MAS1, OR4D9, COL4A6, MAL2, CUX2, RCN1, SEC11C,
DSTN, FRMPD4, TSLIG1, NHLRC1, LENG9, TMEM47, GPR19, UBE2Z, HSP90AA1, SLC2A2, HSD3B7, ZFAND3, LHFPL6, HES1, PRAM1, DNAH5, CD38, LSR, MYL12B, SDC2, DBT, DNAJC1, NHERF2, CKMT1A, CCDC180,
NEBL, ZNF785, METTL2A, TMEM276, PPP2R5D, BNIP1, RTCA, CA2, ENTREP3, TUBB6, XXYLT1, LIN7A, ACRV1, YARS1, FAM76B, KIF13B

Decreased expression (108):
PTPN14, C19orf38, PLIN4, KNG1, SLC26A3, DGKG, LXN, AVEN, KIF1B, SHISA3, ANGPTL4, ADAM20, GIP, ZNF491, TTC36, ZNF804B, RGS7BP, TMEM63C, NDUFA9, TRPV3, GFAP, ADAM33, NALCN, GNPTG, RCSD1,
ERN2, TCAIM, UPB1, DNAJA3, SP6, CYP7B1, TMEM45B, CBFA2T3, TRIM54, LAMA4, MYH3, NIPSNAP2, CPHXL2, GPC6, TEKTIP1, PLA2G2A, LMX1B, PPT1, H2BC13, FAM240C, UPK1A, FMO3, SCAMP4, OR10AG1, SLC30A10,
CIMAP2, TMEM229B, CD79B, CATSPERD, RBMX2, PIK3IP1, TMEM234, CCR9, TCTN1, OPLAH, ERCC6L2, FCF1, PTPN4, PRPF40A, GZF1, ALG6, SH3BGRL, TEX2, SLA2, DNAH10, TMEM51, CLTC, RALY, TRUB2, MYO1D,
NIPAL1, LDB2, KHDC4, CCNDBP1, HDAC11, TPD52, DCLK1, TULP2, ETV1, MYO9A, DNAJC15, HDAC7, CFAP20DC, ATXN7L1, ASCC3, CACNB2, CD4, FNBP1L, ZNF426, SOD2, RBMS3, ZNF771, PSAT1, LRRC26, ZNF302,
FLOT1, AQR, RPAIN, CADPS2, RAB28, FAM168B, ENPP1, JADE3
